# SEMA4B

Organism: Homo sapiens
Source: CM4AI KOLF21J CRISPRi Gene Perturbation Atlas, Harmonizome

Up-regulated genes (222):
A3GALT2, ABCC11, ACTL7A, ACTL7B, ADGB, ADH1A, ADIRF, ADORA3, ALPG, AOC3, APOC2, ARHGDIG, ARMH2, ATOH1, ATP5PF, ATP6V1B1, B3GALT2, B3GNT3, BAHCC1, BCL10, BHMT, BSPH1, C1orf162, C1orf174, C4orf36,
C5AR2, C5orf46, CAPN3, CARD16, CCDC180, CCDC9, CCNB3, CCNO, CD274, CD48, CD79A, CD80, CD8A, CD8B2, CD93, CD96, CHRNB4, CIDEA, CORO6, CPLX1, CPS1, CPSF4L, CTAGE9, CYS1, DCAF11,
DIPK1C, DLK2, DMRT2, DNAAF10, DNAJC22, DRICH1, DUSP26, E2F8, EBI3, EBLN1, EEF1AKMT1, EFHB, ENPP7, ERVV-1, ETV5, EXOC1L, EXOC3, EZR, FABP12, FAM180A, FAM217B, FBXL22, FBXO40, FFAR1, FGFBP2,
FLT1, FSHR, GOLGA8O, GPR6, GPR84, GRAP2, H2BC21, H3-5, H3-7, HAO2, HDC, HEATR6, HHEX, HHIPL2, HMX1, HMX3, HRH4, HSF2BP, HSH2D, IDI2, IHO1, IL16, IL1A, IL22RA1, IL5,
INSYN1, INVS, ITGB7, KCNAB3, KCNV1, KIAA2012, KLHL6, KRABD4, LMTK2, LTF, LY6K, MAGED4, MAP3K9, MIEN1, MILR1, MS4A12, MS4A6E, MT1G, MT1X, MUC3A, MYOC, NCR3, NDRG1, NEK3, NEUROG3,
NMUR1, NPAS4, NTN5, OR1C1, OXER1, P2RX2, PASD1, PAX3, PAX6, PCDHB11, PGM5, PIK3C2G, PITX2, PIWIL3, PLEK, PNLIPRP3, POF1B, PPBP, PPP1R21, PROP1, PRRT4, PRSS21, PSMA8, PTH, PTP4A1,
PXT1, RBM42, RHOV, RIIAD1, RIMKLB, RNF144B, ROPN1L, RPEL1, RPP21, S100G, SAG, SAMD5, SCARA5, SCGN, SCNN1D, SDCCAG8, SENP5, SGCZ, SIDT1, SIN3B, SLA, SLC17A3, SLC22A14, SLC22A16, SLC22A24,
SLC35B3, SLC6A15, SLCO4C1, SMPD3, SMPX, SNX20, SNX32, SP100, SPACA1, SPDYE4, SPDYE9, SPEGNB, SPHKAP, SPINK2, SPMAP2, SPMIP3, SULF1, SYNRG, SYT15, TBX3, TFAP2A, TH, TMEM119, TMEM272, TMPRSS11F,
TRPV6, TTC17, TTC19, TTLL13, TUBA4B, UBE2U, UBQLNL, UGT2B15, UNC45B, UPK3A, VEZT, VIT, VPS4B, VWA3A, VWA3B, WDR88, WDTC1, WNT7B, XKR3, ZNF568, ZNF648, ZNF99
